Organism: Homo sapiens
Source: Harmonizome dataset Carcinogenome Chemical Perturbation Carcinogenicity Signatures
Set type: small molecule perturbation
Association: gene-small molecule perturbation associations by differential expression of gene following small molecule perturbation
Measurement: gene expression by L1000 assay

Increased expression (22):
CCP110, NR3C1, ADGRE5, SNAP25, STMN2, ABHD4, GPER1, RRS1, WIF1, NSG2, GDE1, PPARG, SNAP91, CXCR4, PTGDS, SATB1, GABRA1, SV2B, GABRG2, NEFM, ATP6V1G2, STXBP3

Decreased expression (5):
NLRP4, NOSIP, ZFTA, SGK1, PSMB8

Gene list: CRCGN016_MCF10A.TP53.M_24H:L12
disulfiram 11.09 um perturbation at 24 h in MCF10A.TP53.M (Carcinogenome)
